LMX1B
Homo sapiens, CM4AI KOLF21J CRISPRi Gene Perturbation Atlas, Harmonizome

Up-regulated genes (270):
A2ML1, ABCC12, ACKR2, ACSM1, ACSM4, ADAMDEC1, ADGRA1, ADIG, AIFM3, AKR1B15, AKR1D1, ALDH8A1, ANXA13, APOA1, APOA5, APOC4, APOD, ARG1, ARHGEF15, ARSH, ASCL3, ASIC5, ATG4D, BNIP5, C11orf91,
C1orf141, C1orf232, C22orf42, C2orf66, C3orf62, C4orf33, C9orf50, CALHM1, CAPN9, CARD19, CASK, CBX5, CCDC157, CCDC38, CCDC42, CCDC47, CCDC6, CD160, CD22, CD28, CD52, CDC42EP3, CDH17, CDKN2A, CELF3,
CEMIP, CEP290, CERKL, CITED1, CLDN9, CLEC12A, CLEC7A, CLIC5, CNGB1, CNOT4, CNTN6, CPNE5, CRTAM, CXCL16, CYGB, DCX, DEDD, DEFB105A, DEFB134, DMRT1, DMRTC1, DNAJB7, DNTTIP2, DRC5, EDN2,
FABP1, FAM216B, FAM3D, FER1L6, FGF9, FGG, FOXO6, FOXRED2, FPR1, FRK, FUT2, GH1, GJB1, GNAT3, GPR149, GPR17, GPR179, GPX5, GPX6, GRIN2C, GSG1L2, GSTA1, GTF2A2, H3-5, H3C13,
HBG2, HES2, HKDC1, HLA-DMA, HTR1B, IDI2, IFNE, IGFBP4, IL16, IL21R, ITGAM, ITGBL1, KCNE4, KCTD4, KLHL41, LANCL3, LCP2, LGSN, LIG4, LILRB4, LORICRIN, LRIF1, LRRC41, LRRC55, LRRC73,
LYSMD1, MAL2, MANSC4, MAS1, MAST4, MEIG1, MEPE, MESP1, MICAL3, MLC1, MMP20, MMP3, MORC1, MPIG6B, MS4A3, MSL3, MTMR11, MUC20, MYL10, NAT2, NDRG1, NIPSNAP3B, NLRX1, NMUR1, NPFF,
NR2F1, NSDHL, NT5C1A, OIT3, OR2AG1, OR2B6, OR6J1, OR9Q1, ORM1, OTOP3, OTP, P2RY6, PAICS, PAX6, PAX7, PCDHA13, PCDHGB3, PDK4, PENK, PGM5, PGR, PHF24, PITX1, PKP1, PLAUR,
POLD2, POTED, POTEE, POTEF, PPEF2, PRG2, PSME3IP1, PSORS1C1, PSPN, R3HDML, RAB35, RAD51AP2, RGCC, RGS16, RHAG, RHCG, RIIAD1, RNASE1, RNF113B, RNF144A, RNF224, RSPO3, RUFY1, S100A1, S100G,
SAG, SCRT2, SEPTIN12, SERPINA11, SFTPD, SGCA, SIGLEC11, SKOR1, SLC13A1, SLC17A8, SLC22A10, SLC22A16, SLC23A3, SLC25A45, SLC28A2, SLC32A1, SLC39A12, SLC6A18, SLC9A4, SLFN12L, SNAPC4, SPATA31G1, SPDYE6, SRGAP2C, SRPX2,
STRA6, SWAP70, TBX15, TEKT5, TF, TGM7, TLE6, TM4SF20, TMEM183A, TMEM82, TMPPE, TMPRSS6, TNFRSF13B, TNFSF13, TNR, TPPP, TPTE2, TREH, TRIM33, TRMT10A, TRPV6, TUBA3D, TUBA4B, TUBB1, TXNDC15,
UCP1, UTP3, VCX3A, VIT, VN1R2, VPS51, VSX1, VTCN1, WDSUB1, XBP1, ZC3H12C, ZCCHC18, ZDHHC3, ZFP92, ZMYND15, ZNF146, ZNF250, ZNF556, ZPLD1, ZRANB2
